Organism: Homo sapiens
Source: Harmonizome dataset LINCS L1000 CMAP Chemical Perturbation Consensus Signatures
Set type: small molecule perturbation
Association: gene-small molecule associations by differential expression of gene following small molecule perturbation
Measurement: gene expression by L1000 assay

Increased expression (3):
GLI2, MT1X, CCNK

Decreased expression (5):
SUZ12 LINC00574 FABP3 SNX19 RMDN3

Gene list: BRD-K83745732
